Organism: Homo sapiens
Source: Enrichr library LINCS L1000 Chem Pert
Set type: genes differentially expressed after treatment with a drug or compound
Resource: https://clue.io/

Up-regulated or higher (154):
ARHGEF3, TRIM13, IFT122, KLHL9, INTS9, APEH, ATP6V0A1, PMP22, CRX, JUN, ARHGAP28, ZNF83, IDUA, RFC5, AASS, CALY, HTR5A, GABPB1, ARHGAP22, EMX1, OGFRL1, ITGA2, MOG, PCBD1, ANGEL2,
STUM, NSDHL, P2RY2, OR10J1, ACAT2, LAMA2, ING1, ADCY2, ALDH1L1, HLF, PSMG1, CPD, CENPS, ALOX5AP, RBCK1, FLNA, NPR1, MYCBP2, KDM4A, EGFR, MEAK7, HOXC5, HSPA1L, POLR2I, MYO1F,
HSPA13, KCNH6, CEP97, DNMT1, CDC14B, BTF3P11, PRKX, HIBCH, EPS8L1, PNP, JPT2, SYK, ZNF821, HUNK, CDC14A, ENPP1, CAPN10, CNPPD1, CRY2, DUSP6, CXCR4, PPIL2, DTL, NPDC1, NCR1,
IPO7, NPBWR2, ABCB6, PPP1CC, DST, RAD50, TANC2, CPA1, GCLC, ADRA2A, CARTPT, GMFB, APOE, SLC27A3, GLP2R, PKP3, VHL, RGS9, C1QB, APMAP, DNAJA2, CFLAR, CCND2, ATF4, HLA-DRA,
EIF4B, KDM3A, ATP11A, ADRA2B, KCNJ5, GNAI3, C1QA, PLCE1, CTNNA1, TBC1D1, NSUN5, ABI2, KBTBD11, ABR, SYT1, HNRNPH2, BTBD2, NFATC4, CEP76, LGALS8, PCLAF, ZWINT, FERMT2, BRD3OS, NPTN,
CREB1, IQCK, COX7C, PAX4, NOP14-AS1, UBQLN2, DRD2, COL4A3, EPS8, IVD, NPHP4, ADAP1, DDB1, ADSL, ATXN2L, FAM182B, OXSM, SYT11, CRBN, GGTLC1, CPA2, COPZ2, ITGA4, TALDO1, C2CD5,
EIF4G3, JMJD7, LARP1, CCDC30

Down-regulated or lower (88):
DAXX RPN1 DKK3 TP53BP1 DPP6 PMAIP1 CSTF2T CADM4 KXD1 B4GALT7 ZNF783 TNIP1 COBLL1 DRAM1 ANKRD36BP2 RASGRF1 KCNJ12 HTR3A CACNB3 ZZEF1 DNAAF2 DEPDC5 EIF5A CLEC7A ZNHIT2
NALF2 CSNK1A1 EPHB1 CCNH ATP4A CDK16 RGS10 TAOK2 BABAM2 ATP6V0A2 ARFRP1 PSMA7 PTPRK HDGFL3 ETV6 ZNHIT3 SLC19A4P COL5A1 DSCC1 NR2C2 ARHGAP15 CCPG1 HSPA1A CNN3 ACSL5
CA12 ARL3 BAHCC1 ZYX ADAMTS2 OXCT1 INTS15 UBE2J1 ASB1 C3 EGFR EXTL3 AP3S2 UTP25 RFC2 ATP5MJ ATP5PB CR2 MELK ZNF79 ZSCAN16 ATP6V1D ZSCAN12 FBN1 DHTKD1
AKT2 NET1 CNTLN MTNAP1 ZNHIT6 DRAP1 CNIH1 ELOA FBXO9 PPP1R17 ZNF787 CTTN FGFR2

Set: CPC004 HCC515 24H-mycophenolic acid-10.0
